# CRCGN009_HEPG2_24H:G03

Organism: Homo sapiens
Source: Harmonizome dataset Carcinogenome Chemical Perturbation Carcinogenicity Signatures
Set type: small molecule perturbation
Association: gene-small molecule perturbation associations by differential expression of gene following small molecule perturbation
Measurement: gene expression by L1000 assay

mepyramine 9.9 um perturbation at 24 h in HEPG2 (Carcinogenome)

Increased expression (41):
- CIAO3 (cytosolic iron-sulfur assembly component 3)
- MAP7 (microtubule associated protein 7)
- LPAR2 (lysophosphatidic acid receptor 2)
- ADGRE5 (adhesion G protein-coupled receptor E5)
- AMDHD2 (amidohydrolase domain containing 2)
- PPARG (peroxisome proliferator activated receptor gamma)
- HLA-DMA (major histocompatibility complex, class II, DM alpha)
- E2F2 (E2F transcription factor 2)
- DYNLT3 (dynein light chain Tctex-type 3)
- INPP4B (inositol polyphosphate-4-phosphatase type II B)
- LCN2 (lipocalin 2)
- PNKP (polynucleotide kinase 3'-phosphatase)
- ABCC5 (ATP binding cassette subfamily C member 5)
- EPN2 (epsin 2)
- PRKCH (protein kinase C eta)
- DCUN1D4 (defective in cullin neddylation 1 domain containing 4)
- MOK (MOK protein kinase)
- PFKL (phosphofructokinase, liver type)
- HEBP1 (heme binding protein 1)
- NOTCH1 (notch receptor 1)
- EPHB2 (EPH receptor B2)
- HERC6 (HECT and RLD domain containing E3 ubiquitin protein ligase family member 6)
- POLE2 (DNA polymerase epsilon 2, accessory subunit)
- CBR3 (carbonyl reductase 3)
- PSMB8 (proteasome 20S subunit beta 8)
- SOCS2 (suppressor of cytokine signaling 2)
- SLC27A3 (solute carrier family 27 member 3)
- PWP2 (PWP2 small subunit processome component)
- SATB1 (SATB homeobox 1)
- RPL39L (ribosomal protein L39 like)
- S1PR4 (sphingosine-1-phosphate receptor 4)
- CHN1 (chimerin 1)
- NFATC4 (nuclear factor of activated T cells 4)
- CORO1A (coronin 1A)
- PSPN (persephin)
- TRAF5 (TNF receptor associated factor 5)
- ANO1 (anoctamin 1)
- DEFA6 (defensin alpha 6)
- CCDC106 (coiled-coil domain containing 106)
- EPHA3 (EPH receptor A3)
- DDX42 (DEAD-box helicase 42)

Decreased expression (31):
ADI1, HERPUD1, MAP4K4, TLR4, TARBP1, CCNB1, LDHD, SLC7A5, NGRN, PCNA, DNAJA3, CNDP2, DNTTIP2, CASP7, GNAS, DERA, BCL6, CCNB2, ITFG1, FBXL12, TXNRD1, ARID5B, TRAPPC6A, CTNND1, RGS2,
ILK, AHR, BIRC2, YTHDF1, RBM7, TSPAN31
